Organism: Homo sapiens
Source: Enrichr library LINCS L1000 Chem Pert Consensus Sigs
Set type: genes differentially expressed after treatment with a drug or compound
Resource: https://maayanlab.cloud/sigcom-lincs/#/Download

Up-regulated or higher (247):
ABCC3, ABCG2, ACTN1, ADH1B, ADORA2B, ADORA3, AGR2, AKAP11, AKR1C2, ALG5, ANKRD10, ANXA5, AP1S1, AP1S2, ASPH, ASPN, ATG3, AZIN1, BAZ1A, BCAT1, BFAR, BTG3, CA2, CADM1, CALD1,
CAST, CAV1, CAV2, CCDC86, CCL13, CCL18, CCNB1, CD14, CD163, CD200, CD209, CD86, CDCP1, CEACAM1, CEACAM5, CEACAM6, CEMIP, CHGB, CHL1, CHN1, CIAO3, CLC, CLCA1, CNBP, COG7,
COL10A1, COL11A1, COL5A2, CP, CPE, CRELD2, CRIP2, CRK, CRKL, CST6, CXADR, CXCL13, CXCL14, CYBB, DCBLD2, DDX3X, DEFA4, DEFA5, DHRS11, DIO2, DPP8, EFHC1, EGR3, EIF2S3, ELP5,
ENDOD1, ENO2, EPS8, ERGIC2, ESD, F13A1, FAP, FAR2, FCGR2A, FERMT2, FGFR2, FHL1, FKBP5, FUT9, GJA1, GMFG, GMNN, GNAS, GOLGA8A, GPATCH8, GPC4, GPM6A, GPM6B, GPNMB, GPRC5A,
GRB7, GTF3A, HIGD1A, HNMT, HOXB2, HOXB6, HOXB7, HPGD, HPS4, ID3, IGFBP5, IMPDH2, IRS2, JAG1, KHDRBS3, KRT20, LAGE3, LHFPL6, LIPT1, LMO3, LOX, LRRFIP1, LSM3, MAFB, MAGEA3,
MAGEA6, MAOA, MARCKS, MFAP5, MMP9, MNDA, MPHOSPH8, MRPL40, MRTFB, MS4A4A, MS4A6A, NCKAP1, NELL2, NPM1, NPRL2, NRN1, NUAK1, OAS3, PADI3, PALLD, PARP4, PCDH9, PCLO, PDCD10, PFN2,
PHF11, PI4KA, PIK3CA, PIP4K2C, PLEKHF2, PLN, PLOD2, PLPPR4, PLS1, PLTP, POLR1C, POLR1D, POLR2K, PPARG, PPID, PPP3CA, PRIM1, PRKD3, PRR15L, PRRX1, PSMA6, PTPRO, PURA, QPCT, RAB5C,
RADX, RAI14, RAMP1, RBM3, RBM5, RCAN1, RDX, RIOX2, RPL10, RPL36AL, RSL24D1, S100A10, S100A8, S100A9, S100P, SATB2, SCML1, SCO2, SDC2, SEMA3C, SERPINF1, SFTPC, SKAP2, SLC1A1, SLC20A1,
SLC25A14, SLC26A2, SLC26A3, SLCO2B1, SMAD1, SMC1A, SPARC, SPINK1, SPOCK1, SPON1, SRSF1, SRSF7, STEAP1, TAGLN2, TARBP1, TCF4, TENT5A, TFPI2, TFRC, TGFBI, THBS1, THEM6, THOC2, THY1, TKT,
TMC5, TMEM223, TOX3, TREM1, TSEN2, TWIST1, TXNDC9, UBE2E1, UBE2E3, UBL3, UBQLN2, UQCRC2, UTP14A, VAMP5, VBP1, VPS28, WNT5A, YWHAB, ZBTB16, ZG16, ZMYM2, ZNF281

Down-regulated or lower (245):
NEU1 BTG1 RHOB GADD45A OXTR PDZK1IP1 PENK PHLDA1 NEFM MT1E TGIF1 VAT1 CDKN2C DNAJB4 SPRR2B PHACTR2 SOCS1 KANK2 GALNT6 PITX1 NKG7 EPHB2 CDKN1A KRT5 DDIT4
BCL3 KDM5D DUSP6 LRRC41 ACTC1 MAGED2 VNN1 TM4SF1 CFB RRBP1 CYBA USP9Y FBN2 COL4A3 CES2 CA12 KRT16 BDH2 GAL KLK6 TRAPPC3 CPS1 CYTL1 RCBTB2 TTC39A
AK1 DPYS QSOX1 UCHL1 PDZK1 WFDC2 CDKN1C COL9A3 GRK5 PTP4A3 TMEM131L KLK5 VWF HPD ACKR3 CRCT1 UBR4 CACNA2D2 DIXDC1 CYLD ADGRL2 DPP4 INSIG1 CRYAB S100A11
POR BDNF GPX3 ENG PLAGL1 SPINT2 IFITM1 ASS1 SIK1 FBXO2 IFITM2 SAMSN1 AHNAK2 EIF1AY EPHX1 RBPMS IL32 FUT8 TNFAIP3 TPD52L1 SDCBP KRT13 CRABP2 NEFH DHRS2
KRT15 PBXIP1 ERBB4 GSTA1 RTN2 MT1H GABARAPL1 FBXO11 CHI3L1 TXNRD1 PDLIM5 CDC42BPB CCL5 TNNT1 BCAM ASMTL CDK17 ELN RASGRP1 JCHAIN BMP6 LGALS3BP COL4A5 ABL1 CASP10
BSDC1 TGM1 KAZN ZSCAN18 SUPV3L1 AZGP1 MFAP2 ALDH1A1 IGF2BP3 DHCR24 IGF2R PROCR SPOCK2 KLHDC10 ALDH8A1 LBH PIM1 CKM ISL1 CTH DSP RASIP1 FXYD2 SGK1 NPEPL1
SST NETO2 STC2 NDRG1 PRPF4 NTS ACSM3 HSPA4L PLD3 TARP RBP1 LGR4 DDX3Y SERPINB3 ITM2A SLC7A8 SQSTM1 GATA6 FBLN5 PLK2 EDN1 DLK1 SYNM CLU SLC39A8
LCN2 CHST2 BST2 PSMD5 PROM1 TFF1 OGFRL1 CD8A CYTIP MAP7 BLVRB INHBE SOD3 RELB ZNF217 CDC34 ECHDC3 WDTC1 CCL20 MSRB2 HMG20B PEG3 ICAM2 RHOBTB1 OLFML2A
TSC22D1 NRIP3 TTN BIRC3 COL18A1 PTHLH PDLIM4 SDS S1PR1 HSPG2 TCN1 AKR7A2 LEPR COL14A1 ACTA1 FTH1 BSG FAM117A NES RAPGEF5 RPS4Y1 USP20 GMPR TIPARP CD55
CALML3 HSPB8 QDPR STAR IMPA2 C4BPB SERPINB2 KRT14 MAMLD1 SOX17 TACSTD2 ALDH3A1 VSNL1 IGFBP6 KLK10 JUND KLK7 KLK11 NHERF1 ALDH2

Gene set: TEPP-46
